CPC012 PC3 6H-BRD-K74761218-10.0
Homo sapiens, Enrichr library LINCS L1000 Chem Pert

Set type: genes differentially expressed after treatment with a drug or compound
Resource: https://clue.io/

Up-regulated or higher (119):
- ABCA5 (ATP binding cassette subfamily A member 5)
- ABCA6 (ATP binding cassette subfamily A member 6)
- ACADL (acyl-CoA dehydrogenase long chain)
- ACTB (actin beta)
- ADH5 (alcohol dehydrogenase 5 (class III), chi polypeptide)
- AHNAK (AHNAK nucleoprotein)
- AKR1C2 (aldo-keto reductase family 1 member C2)
- AKR1C3 (aldo-keto reductase family 1 member C3)
- ALDH9A1 (aldehyde dehydrogenase 9 family member A1)
- ALOX15B (arachidonate 15-lipoxygenase type B)
- ANKRA2 (ankyrin repeat family A member 2)
- ANXA11 (annexin A11)
- AOX1 (aldehyde oxidase 1)
- AP1S2 (adaptor related protein complex 1 subunit sigma 2)
- AP3S2 (adaptor related protein complex 3 subunit sigma 2)
- APBB2 (amyloid beta precursor protein binding family B member 2)
- APEH (acylaminoacyl-peptide hydrolase)
- APOC1 (apolipoprotein C1)
- APOE (apolipoprotein E)
- ARHGAP28 (Rho GTPase activating protein 28)
- ARHGAP35 (Rho GTPase activating protein 35)
- ARL4C (ARF like GTPase 4C)
- ASIP (agouti signaling protein)
- ASL (argininosuccinate lyase)
- ATXN7L1 (ataxin 7 like 1)
- BABAM2 (BRISC and BRCA1 A complex member 2)
- BCL2 (BCL2 apoptosis regulator)
- BMP15 (bone morphogenetic protein 15)
- CA12 (carbonic anhydrase 12)
- CA14 (carbonic anhydrase 14)
- CACNA1D (calcium voltage-gated channel subunit alpha1 D)
- CALCRL (calcitonin receptor like receptor)
- CASQ2 (calsequestrin 2)
- CCDC144A (coiled-coil domain containing 144A)
- CCNA1 (cyclin A1)
- CCNA2 (cyclin A2)
- CCND1 (cyclin D1)
- CD4 (CD4 molecule)
- CD8B (CD8 subunit beta)
- CEP83 (centrosomal protein 83)
- CHIT1 (chitinase 1)
- CHRDL1 (chordin like 1)
- CIB2 (calcium and integrin binding family member 2)
- COL18A1 (collagen type XVIII alpha 1 chain)
- CORO1A (coronin 1A)
- CRISP1 (cysteine rich secretory protein 1)
- CTRB2 (chymotrypsinogen B2)
- CYLD (CYLD lysine 63 deubiquitinase)
- CYP2A6 (cytochrome P450 family 2 subfamily A member 6)
- DAP (death associated protein)
- DDR1 (discoidin domain receptor tyrosine kinase 1)
- DGCR8 (DGCR8 microprocessor complex subunit)
- DHRS12 (dehydrogenase/reductase 12)
- DNAH3 (dynein axonemal heavy chain 3)
- DNASE1L3 (deoxyribonuclease 1L3)
- DOCK9 (dedicator of cytokinesis 9)
- DR1 (down-regulator of transcription 1)
- DSG2 (desmoglein 2)
- EFCAB11 (EF-hand calcium binding domain 11)
- EIF4EBP2 (eukaryotic translation initiation factor 4E binding protein 2)
- ELK1 (ETS transcription factor ELK1)
- EPAS1 (endothelial PAS domain protein 1)
- EPOR (erythropoietin receptor)
- ESR1 (estrogen receptor 1)
- ESRRA (estrogen related receptor alpha)
- EVA1B (eva-1 homolog B)
- EXOC7 (exocyst complex component 7)
- EXOG (exo/endonuclease G)
- EXT2 (exostosin glycosyltransferase 2)
- FGG (fibrinogen gamma chain)
- FOXC2 (forkhead box C2)
- FXYD5 (FXYD domain containing ion transport regulator 5)
- GABRA6 (gamma-aminobutyric acid type A receptor subunit alpha6)
- GADD45A (growth arrest and DNA damage inducible alpha)
- GHR (growth hormone receptor)
- GNAI2 (G protein subunit alpha i2)
- GNAI3 (G protein subunit alpha i3)
- GNAT1 (G protein subunit alpha transducin 1)
- GNB5 (G protein subunit beta 5)
- GPX1 (glutathione peroxidase 1)
- GRK6 (G protein-coupled receptor kinase 6)
- GRTP1 (growth hormone regulated TBC protein 1)
- GSTM1 (glutathione S-transferase mu 1)
- GYG2 (glycogenin 2)
- GYPA (glycophorin A (MNS blood group))
- H2AX (H2A.X variant histone)
- H2AZ2 (H2A.Z variant histone 2)
- H4C4 (H4 clustered histone 4)
- HERC6 (HECT and RLD domain containing E3 ubiquitin protein ligase family member 6)
- HSPH1 (heat shock protein family H (Hsp110) member 1)
- IGHM (immunoglobulin heavy constant mu)
- ISOC1 (isochorismatase domain containing 1)
- KIT (KIT proto-oncogene, receptor tyrosine kinase)
- LAMA3 (laminin subunit alpha 3)
- LDHC (lactate dehydrogenase C)
- LOC220594
- MAP3K4 (mitogen-activated protein kinase kinase kinase 4)
- MEF2C (myocyte enhancer factor 2C)
- MELK (maternal embryonic leucine zipper kinase)
- MKNK1 (MAPK interacting serine/threonine kinase 1)
- MTERF3 (mitochondrial transcription termination factor 3)
- NGRN (neugrin, neurite outgrowth associated)
- NUBP2 (NUBP iron-sulfur cluster assembly factor 2, cytosolic)
- NUP188 (nucleoporin 188)
- OGFOD2 (2-oxoglutarate and iron dependent oxygenase domain containing 2)
- PLS1 (plastin 1)
- PPIG (peptidylprolyl isomerase G)
- PPP2R5D (protein phosphatase 2 regulatory subunit B'delta)
- PROS1 (protein S)
- PTK2B (protein tyrosine kinase 2 beta)
- RETREG2 (reticulophagy regulator family member 2)
- REX1BD (required for excision 1-B domain containing)
- TGFB2 (transforming growth factor beta 2)
- TM9SF3 (transmembrane 9 superfamily member 3)
- TMEM97 (transmembrane protein 97)
- VCAM1 (vascular cell adhesion molecule 1)
- ZNF451 (zinc finger protein 451)
- ZNF512B (zinc finger protein 512B)
- ZNF586 (zinc finger protein 586)

Down-regulated or lower (70):
- SMIM2 (small integral membrane protein 2)
- METRN (meteorin, glial cell differentiation regulator)
- LPCAT4 (lysophosphatidylcholine acyltransferase 4)
- CISD1 (CDGSH iron sulfur domain 1)
- UBE2L6 (ubiquitin conjugating enzyme E2 L6)
- RRN3 (RNA polymerase I transcription factor RRN3)
- PUM2 (pumilio RNA binding family member 2)
- LMO4 (LIM domain only 4)
- ITCH (itchy E3 ubiquitin protein ligase)
- JMJD6 (jumonji domain containing 6, arginine demethylase and lysine hydroxylase)
- TMCO1 (transmembrane and coiled-coil domains 1)
- GNPDA1 (glucosamine-6-phosphate deaminase 1)
- CGGBP1 (CGG triplet repeat binding protein 1)
- PRX (periaxin)
- ID3 (inhibitor of DNA binding 3)
- KBTBD2 (kelch repeat and BTB domain containing 2)
- H3C8 (H3 clustered histone 8)
- ITGA6 (integrin subunit alpha 6)
- CCNC (cyclin C)
- GABRR2 (gamma-aminobutyric acid type A receptor subunit rho2)
- OGT (O-linked N-acetylglucosamine (GlcNAc) transferase)
- ID4 (inhibitor of DNA binding 4)
- ARHGAP25 (Rho GTPase activating protein 25)
- NUSAP1 (nucleolar and spindle associated protein 1)
- BHLHE40 (basic helix-loop-helix family member e40)
- XPNPEP1 (X-prolyl aminopeptidase 1)
- CFAP68 (cilia and flagella associated protein 68)
- AKAP13 (A-kinase anchoring protein 13)
- KNG1 (kininogen 1)
- COX7B (cytochrome c oxidase subunit 7B)
- RFX5 (regulatory factor X5)
- ADD3 (adducin 3)
- HSPG2 (heparan sulfate proteoglycan 2)
- PLEKHH3 (pleckstrin homology, MyTH4 and FERM domain containing H3)
- CHML (CHM like Rab escort protein)
- LYRM1 (LYR motif containing 1)
- HOXA10 (homeobox A10)
- NPAS2 (neuronal PAS domain protein 2)
- DNAJC4 (DnaJ heat shock protein family (Hsp40) member C4)
- PRR14L (proline rich 14 like)
- NRAS (NRAS proto-oncogene, GTPase)
- USP6NL (USP6 N-terminal like)
- TBC1D1 (TBC1 domain family member 1)
- DMAC2L (distal membrane arm assembly component 2 like)
- MLEC (malectin)
- HUS1 (HUS1 checkpoint clamp component)
- PWP1 (PWP1 homolog, endonuclein)
- ARID4B (AT-rich interaction domain 4B)
- PRDX6 (peroxiredoxin 6)
- PNMA2 (PNMA family member 2)
- CASP3 (caspase 3)
- NUP214 (nucleoporin 214)
- TAF6 (TATA-box binding protein associated factor 6)
- AKR1A1 (aldo-keto reductase family 1 member A1)
- HFE (homeostatic iron regulator)
- SULT1E1 (sulfotransferase family 1E member 1)
- AGER (advanced glycosylation end-product specific receptor)
- DDX3X (DEAD-box helicase 3 X-linked)
- COX7A2 (cytochrome c oxidase subunit 7A2)
- GNB1 (G protein subunit beta 1)
- VAMP4 (vesicle associated membrane protein 4)
- EIF4A1 (eukaryotic translation initiation factor 4A1)
- RERE (arginine-glutamic acid dipeptide repeats)
- PRB1 (proline rich protein BstNI subfamily 1)
- TSPAN3 (tetraspanin 3)
- NIPSNAP1 (nipsnap homolog 1)
- OR10J1 (olfactory receptor family 10 subfamily J member 1)
- ACTR5 (actin related protein 5)
- PCM1 (pericentriolar material 1)
- DTX3 (deltex E3 ubiquitin ligase 3)
